phenelzine
Homo sapiens, DSigDB

Evidence: expression signature from Connectivity Map microarrays

Down in HL60 cells (1):
- APP (amyloid beta precursor protein)

Up in MCF7 cells (2):
- CYP1A1 (cytochrome P450 family 1 subfamily A member 1)
- CYP1B1 (cytochrome P450 family 1 subfamily B member 1)
